Butylated-Hydroxytoluene
Homo sapiens, Enrichr library LINCS L1000 Chem Pert Consensus Sigs

Set type: genes differentially expressed after treatment with a drug or compound
Resource: https://maayanlab.cloud/sigcom-lincs/#/Download

Up-regulated or higher (246):
RNF187 LCN1 HP TRIP6 NYNRIN PDGFRL SNCA BGN PRF1 FAM3C DPYSL3 CHAC1 CILP SLC7A1 S100A12 NKG7 CCN5 PDZK1IP1 PHTF2 ALDH3A2 BCL2L1 ALG5 P3H4 MICAL2 COL5A1
AHSP KLF10 GMPR KRT14 DHPS SLC12A8 ADCY1 TMEM158 CUX2 CLIC3 CCNE1 KRT5 CENPB FUT1 AMACR CHST15 DNAJB12 FBLN1 GZMB MUC16 GALNT1 CNPY3 ATG3 PANK2 MYCL
PTP4A2 G3BP1 COX16 NBL1 ADGRG6 GNPTAB DKK1 BCAS3 MAL TIMCC G0S2 UCHL3 ALDH3A1 PDGFD NAV3 ZNF544 S100A9 INPP4B LYPD1 WT1 ZFAND1 PNPLA6 CAVIN3 RETREG3 TMEM222
ABCC4 IFI6 FKBP8 GTF3A PPP4R1 ACSL1 ROBO1 CYP1B1 SPCS3 TIMM22 PDGFA LRRC15 LPL USP22 APOBEC3A STEAP1 TGFB1I1 PDLIM7 IFITM1 GALE MME S100A13 MSLN THY1 HBD
NAA50 CHMP4A HMGN4 TEX30 ADGRG2 ATMIN CXCL2 HCFC1R1 UFM1 GZMH UBE2C NXN MAZ AMIGO2 CRISP3 PCP4 TM9SF2 RABGGTA CAMSAP2 CKM KLF1 PPIE TRIP10 RPIA RBM38
PF4 SCRN1 IL1B CD8A ADARB1 S100A8 PPP1R1A FABP4 RCN1 CFB CLCN4 EPB42 VOPP1 ARHGAP1 NUAK1 HOXC10 PHLDA2 INTS6 APOC3 EML3 NUDT4 FKBP11 TDO2 ARPC4 TSNAX
CTCF HBQ1 TEAD4 IFITM2 NNMT CBS SLPI ZBED2 MSMB TRAPPC3 NAPA ANPEP PI3 RRBP1 TFAP2A CDC42EP3 IFI35 EGR1 SPOCK1 CTSW DACH1 SUPV3L1 CDK17 PPP3CB AQP9
KRT23 BST2 SYT1 TSPAN13 S100P ASCC3 KLK11 IL1RN TLE2 FCN1 LCN2 PPM1B PHLDA1 PLK2 PLEKHA5 USP1 PPBP TAX1BP3 CCL5 KLRF1 VCAM1 SEMA4C ELOVL6 SLC4A1 ALAS2
TTC38 CXCL6 S100A2 AREG SLC11A2 PLEKHF1 FKBP1B ARHGEF12 COMP ECM1 CRABP2 ADRB2 GNLY LXN TGM1 SFN PLBD1 MUC1 NCDN FECH TAGLN CRISPLD2 MIOS NUCB1 AMOTL2
UROD FEZ1 STK10 DKK4 KLF11 PLXNC1 NRGN TP53 COL5A2 SEH1L TGM3 BASP1 BCAM PDLIM2 ZBED1 NAMPT AURKA ANGEL2 SNX6 FCGR3B PAEP

Down-regulated or lower (247):
HHEX, MOB4, ZNF207, FOXD1, GRIA2, CYB5A, CLDND1, LAIR1, CREG1, UBXN7, HNRNPF, SLC39A6, TASOR2, BTG1, CA2, HERPUD1, SNX13, OSBPL1A, ALDH1A1, SRSF1, UGT2B17, LRIG1, SELENOT, GPNMB, SCP2,
TCEAL9, LRRFIP1, EPS8, IGFBP5, KRT20, HK2, HBP1, SATB1, KLF4, MYB, ELAVL1, MYO1B, DNAJC10, TXN, A2M, RAC2, PTCH1, STX1A, ID2, SLC26A2, SH3BGRL, NHERF1, GALNT7, AGR2, RAB3GAP2,
SFRP1, CALU, MED1, CCL2, LIMCH1, PSD3, EXOC5, ARMCX3, RGS1, ASPH, PI4KA, DHRS9, CPT1A, PTPN1, RAPGEF5, TOB1, HELZ, RPF1, TMEM43, YIPF5, CXCL10, DUSP1, HMGA2, MAN2A1, HPGD,
B3GNT2, MSX1, CLIC4, ETS2, ZNF224, NTRK2, ZDHHC11, BEX1, RSRP1, EDN3, SQLE, ARHGEF40, PLSCR4, NRIP3, CCNL1, CDC50A, RBMS1, TMED10, RUFY3, RBBP4, IGFBP3, SDC2, ATF3, CAPN7, IPO7,
ASXL2, ITM2C, MATN2, SRSF10, COMMD10, GLIPR1, DDX3X, ITPR1, CSTB, LPXN, ITGA6, BAALC, EML4, ZBTB35, ENPP2, TUT4, GJA1, MGP, AHCYL1, DLK1, GGA2, LGALS4, ARNT2, ZFP36, FDX1,
FAR2, ARHGEF6, PEG3, OPHN1, POLR2K, TSPAN7, FGD6, TMEM230, NCK1, ARHGAP32, ACLY, CLCA1, PEG10, NOLC1, HOXB2, SPP1, PUM1, RAB1A, RNF130, FCGBP, GREM1, KTN1, LGR5, AHNAK, SLC25A5,
CTSZ, KIF5B, CANX, DRC9, DEPTOR, FKBP5, SLC4A4, HLA-DPA1, TSPAN3, GOLIM4, IDI1, GSR, PRSS12, BLNK, GALNT12, ANO1, TP53BP2, GDE1, PDCD6IP, RAB5C, RGCC, TXNIP, APOE, PHKA1, SDHB,
STAR, CEACAM6, EIF3A, SPTBN1, NOL3, SYNGR2, ME2, NMD3, AKR1B10, CXCL9, MYCBP, MGST3, SELENOP, DHRS2, CDK2, S100B, TOMM22, HOXB6, YWHAH, EIF5, ADAMDEC1, DAZAP2, TPD52L1, TENT5A, PLEKHA1,
ADAM28, ZMYND11, UBE2H, MPO, GNAQ, VIM, PLPP3, CHGB, CPM, SCAMP1, MS4A4A, DNAJB9, GTF2A2, HSPA4, FNDC3B, IFT57, RNFT1, MPC2, UGP2, TOX3, GPA33, ABCA8, IQCK, AKAP1, ALDH2,
SCD5, TFPI2, PCLAF, PLAC8, RETREG1, RAB40B, GEM, DUSP10, PTER, TRAM1, CD164, SLC1A1, PSMD11, PDE8A, PLAAT4, HLA-DQA1, OXA1L, YBX3, MAN1A1, CD99, AK4, DNMT1
